# CPC007 HA1E 24H-psh 026-10.0

Organism: Homo sapiens
Source: Enrichr library LINCS L1000 Chem Pert
Set type: genes differentially expressed after treatment with a drug or compound
Resource: https://clue.io/

Up-regulated or higher (41):
DGKI, ADAM28, IL16, BDH2, BICD1, NR3C1, CALY, RAD50, PPP1R12B, ATP6V0E1, MNAT1, NPRL3, CALCB, AK2, SLC35A1, AP3S2, ISYNA1, RBMS2, CACTIN, CYP2E1, TESK1, BECN1, DNAJC9, BNC2, HTR3A,
PDGFA, ARFGEF1, PKLR, JMJD7, TPI1, CDC14B, CLDN18, ARPC4, ECE2, CRY2, PPP2R5D, ATRAID, PPP2R2D, ADCYAP1, DNAJC4, RRAGA

Down-regulated or lower (31):
- BZW1 (basic leucine zipper and W2 domains 1)
- MARS1 (methionyl-tRNA synthetase 1)
- GNAT1 (G protein subunit alpha transducin 1)
- ZNHIT3 (zinc finger HIT-type containing 3)
- LDAH (lipid droplet associated hydrolase)
- TBC1D1 (TBC1 domain family member 1)
- FZD7 (frizzled class receptor 7)
- EHBP1 (EH domain binding protein 1)
- BRD3OS (BRD3 opposite strand)
- CALU (calumenin)
- MBD3 (methyl-CpG binding domain protein 3)
- ZNHIT2 (zinc finger HIT-type containing 2)
- NCAPD2 (non-SMC condensin I complex subunit D2)
- ATP2B3 (ATPase plasma membrane Ca2+ transporting 3)
- ACTB (actin beta)
- CACNA1I (calcium voltage-gated channel subunit alpha1 I)
- COL4A3 (collagen type IV alpha 3 chain)
- CDH3 (cadherin 3)
- GTF2E2 (general transcription factor IIE subunit 2)
- GPR85 (G protein-coupled receptor 85)
- WASHC3 (WASH complex subunit 3)
- ACO2 (aconitase 2)
- ZNF783 (zinc finger protein 783)
- CYCS (cytochrome c, somatic)
- ASAH1 (N-acylsphingosine amidohydrolase 1)
- ZNF79 (zinc finger protein 79)
- GRIK1 (glutamate ionotropic receptor kainate type subunit 1)
- ITCH (itchy E3 ubiquitin protein ligase)
- ARHGAP28 (Rho GTPase activating protein 28)
- ACSF2 (acyl-CoA synthetase family member 2)
- ZNHIT6 (zinc finger HIT-type containing 6)
